CPC004 VCAP 24H-diethylstilbestrol-10.0
Homo sapiens, Enrichr library LINCS L1000 Chem Pert

Set type: genes differentially expressed after treatment with a drug or compound
Resource: https://clue.io/

Up-regulated or higher (13):
- BRCA2 (BRCA2 DNA repair associated)
- AXIN1 (axin 1)
- ASH1L (ASH1 like histone lysine methyltransferase)
- KDR (kinase insert domain receptor)
- ASGR2 (asialoglycoprotein receptor 2)
- BLK (BLK proto-oncogene, Src family tyrosine kinase)
- BLOC1S1 (biogenesis of lysosomal organelles complex 1 subunit 1)
- AKT1 (AKT serine/threonine kinase 1)
- ASAP3 (ArfGAP with SH3 domain, ankyrin repeat and PH domain 3)
- APOC4 (apolipoprotein C4)
- ADAM20 (ADAM metallopeptidase domain 20)
- ARID1A (AT-rich interaction domain 1A)
- NCK2 (NCK adaptor protein 2)

Down-regulated or lower (10):
AGK ATP2C1 CPOX CXCL2 DTNA HAVCR1 HHLA1 HNF4A NUDT7 TAF6
